Organism: Homo sapiens
Source: Harmonizome dataset LINCS L1000 CMAP Signatures of Differentially Expressed Genes for Small Molecules
Set type: small molecule perturbation
Association: gene-small molecule associations by differential expression of gene following small molecule perturbation
Measurement: gene expression by L1000 assay

Increased expression (52):
APOD, AREG, ATM, CD24, CDKN1C, CFD, CHAC1, CHST15, CILP, CLIC4, COL11A1, COL8A1, CPD, DDIT4, DEPTOR, DUSP1, EFNB2, FABP4, FADS3, FKBP5, FOXO1, GADD45A, GADD45B, GZMK, HOPX,
HOXC6, IL1R2, IRS2, KRT7, MAP7, MCOLN1, MFAP5, MTA1, MYC, NEDD9, NFKBIA, NNMT, NR2F6, PDK4, PER1, PRKCH, SLC38A2, SPINT2, THBS1, THBS2, TLR4, TSC22D3, ZBTB16, ZNF266, ZNF544,
ZNF586, ZNF91

Decreased expression (75):
PLAUR, GPX2, NRN1, GABRP, RASA1, REG1A, TPSAB1, CHI3L1, KRT23, JUN, IER3, SDC2, PHLDA1, SPRY2, AGT, NME5, IFI44L, CCL8, STC2, TCN1, CFI, SRRM2, APOA2, PLPP3, ITIH2,
HBEGF, AZGP1, CRP, BMP2, TPSB2, A1CF, SERPINA1, HOXB2, CEACAM6, COL15A1, SERPINB2, HMOX1, VWA5A, 1060P11.3, CCL2, SOX9, ARL4C, HSP90B1, SERPINA6, RNF128, ALB, FOSL1, NQO1, DDX17, KIF5B,
SPP1, BEX1, PLAGL1, APOBEC3G, CXCL8, DUOX2, TMEM158, SAA4, EGFR, MTSS1, ATF3, LGALS1, LPAR6, OLFM4, PTN, AKR1B10, ISOC1, SMAD3, WNT5A, SFRP1, APOB, TCF4, RDH11, NTRK2, CEACAM5

Set: BRD-K23875128_Rho kinase inhibitor III [rockout]_OV7_6.0_h_10.0_um
